Organism: Mus musculus
Source: Enrichr library Disease Perturbations from GEO
Set type: genes differentially expressed in disease samples or models against controls
Resource: http://www.ncbi.nlm.nih.gov/geo/

Up-regulated or higher (263):
Bloc1s1, Mycbp2, Psmb3, Atp6v1d, Comt, Ube2r2, Rplp0, Kmt2e, Rps16-ps2, Rps11, Gabra6, Glrx3, Psma3, Rangrf, Dynll1, Ptcd2, Erdr1x, Ubl5, Mef2d, Slc48a1, Rpl37, Rps27rt, Lats2, Trak1, Tuba1c,
Uba5, Rpl7, Camk2b, Ca2, Gm11847, Rnf10, Add1, Aldh1a1, Atp6v1e1, Rpl7a, Cd81, Prepl, Cox6a1, Hspd1, Mt3, Gm15772, Arl6ip5, Lrrfip2, Gm1995, Ank3, Ndufc1, Rps2, Cyfip2, Clk1, Mrfap1,
H3f3a, Skp1, Unc45a, Dynlt1a, Prkacb, H2az1, Tubb3, Specc1, Gsk3a, Rmdn3, Psma2, Rps27a, Higd2a, Ddx5, Dipk2a, Pgam1, Ran, Rpl21, Rpl23a, Mir686, Urm1, Ndn, Slc3a2, Pabpc1, Uqcr10,
Atad2b, Atp5c1-ps, Rps23, H3f3b, Psmc6, Rpl18, Uqcrq, Atp1a2, Capza2, Tcf4, Cst3, Ppp1cc, Id2, Clptm1l, Atp5po, Rpl10a, Psat1, Fos, Dstn, Unc5c, Cog6, Arl5a, Nsf, Schip1, Hikeshi,
Ptma, Ndufa5, Eef1a2, 1810009A15Rik, Rpl19, Atp5f1e, Tomm7, Gnas, Dek, P4hb, Chd4, Rac1, Gm9292, Atp5f1a, Rpl6, Uqcr11, Gabrb1, Psma7, Elp3, Hdgf, Pkia, Ppp3ca, Ppia, Hnrnpa2b1, Selenot,
Mpc2, Kctd12, Txndc5, Park7, Uba2, Tlcd4, Eef1a1, Snrpd2, Morf4l1, Acyp1, Ndufb8, Sparcl1, Hk1, Tuba1a, Timm13, Stmn2, Elob, Trim28, Tgfb1i1, Tagln3, Ybx1, Hmgn1, Fkbp4, Sumo1, Grcc10,
Jtb, Ddx6, Ctnnb1, Akr1a1, Ndufb6, Hsd17b4, Nbr1, Eef1d, Hipk2, Tmed4, Trappc2l, Atp5if1, Itih3, Scn1a, Nckap1, Ackr1, Hnrnph1, Gap43, Calb2, Ogfr, Pafah1b1, Ddhd2, Gm11353, Bri3, Ly6e,
Rpl10, Sgk1, Mt1, Rps26, Scx, Dab2ip, Btg1, Zc3h3, Cplx2, Atp1a1, Zc3h14, Top1, Ubc, Pttg1ip, Gm6570, Esd, Coa3, Hint1, Ndufb3, Cox7a2, Cnbp, Eno2, Scg5, Ndufab1, Adcy2,
Srp14, Strn3, Pomc, Marchf6, Snrk, Rpl36, Hif1a, Calb1, Ppdpf, Ndufs5, Slc25a11, Atxn7l3, Rev3l, Chchd10, Dusp1, Rabac1, Sfxn1, Tmsb4x, Ablim1, Wdr82, Eif1, Eef1akmt1, Srsf5, U2af1, Flot1,
Ssrp1, Rps18-ps6, Tubb4a, GM20341, GM19491, Yipf4, Calm1, Glo1, Jund, Rps28, Atp5mj, Gm10221, Septin7, Ndufa2, Aifm1, Rps15a, Zic1, Rpl5, Rnf11, Rpl22l1, Ppib, Atp6v1a, Mxd4, Phkg2, Rps3a1,
Gng5, Gtf3c5, Arpc3, Psmc2, Pcbp1, LOC674800, Tmed7, B2m, Tmsb10, Copb2, Rpl34, Rpl27a, Eif1b

Down-regulated or lower (337):
2900097C17RIK, 4833439L19Rik, Aatk, Abca2, Abcf1, Abcg1, Abhd16a, Aco2, Actb, Actg1, Adam11, Adam5, Ahcyl1, Alad, Alg2, Ank, Aopep, Ap1m1, Ap1s1, Ap2a2, Apoe, App, Arf1, Arglu1, Arhgef25,
Arl2bp, Arl6ip1, Atp1b3, Atp2a2, Atp6v0c, Atp6v0e2, Atp6v1h, Bag2, Basp1, BC017643, Bcl6, Bdkrb1, Bmal1, Bscl2, Ca8, Cacna1g, Calm3, Cant1, Ccne1, Cd4, Cd47, Cd9, Chaf1b, Chgb, Chka,
Cilp2, Cirbp, Ckb, Comtd1, Coq10a, Cox5b, Cox7b, Cox7c, Cplx1, Cry2, Csf1r-ps, Csf2rb, Csf3, Csnk2b, Cstb, Ctps1, Ctrb1, Ctsd, Cuedc2, Cyc1, Cyp2c39, Dbi, Dbnl, Dctn6, Defb2,
Dhrs1, Dhrsx, Dhx30, Dnaaf10, Dnm1, Drc5, Dvl1, Dxo, Dync1i1, Ece1, Eif5, Elac2, Emp3, En2, Enpp2, Epn1, Epn2, Etv1, Fabp5, Fbxw2, Fgf1, Fkbp8, Flii, Flt3, Fscn1,
Fxyd1, Rufy3, Gaa, Gad1, Gamt, Gatd3a, Gcdh, Gdf10, Gdi1, Get3, Ghitm, Glra1, Glrb, Glul, Gm4983, Gm9222, Gnao1, Gnb2, Gnl1, Gpam, Gpr12, Gpr27, Gpr37l1, Gpr50, Gpx1,
Grb2, Grina, Gstm1, Gstp1, Gtpbp2, H2-D1, H2-Q7, H2ac6, H2ax, H6pd, Hagh, Hba-a1, Hba-ps3, Hbb-b1, Hbb-b2, Hdac5, Hgs, Hnrnpd, Homer3, Hopx, Hoxb6, Hpcal1, Hsp90aa1, Hsp90ab1, Hspa8,
Htra1, Htra2, Ift88, Igf1, Igsf8, Il27ra, Immt, Isca1, Itm2b, Jak1, Kcnk1, Kdelr1, Krt36, Lamp1, Laptm4a, Llgl1, Ltk, Ly6c1, Macf1, Maged1, Map1lc3a, Mapk8ip1, Mapk8ip3, Mapt, Matr3,
Mcrip1, Mdh2, Med22, Med27, Mfge8, Mif4gd, Mlf2, Mprip, Mrps18a, Psap, Mtpn, Myh14, Napa, Naxe, Ncdn, Ndrg4, Ndufa9, Ndufb5, Ndufv1, Nipsnap2, Nomo1, Npc2, Nppa, Nr1h2, Nrep,
Nudcd3, Or13j1, Pabpn1, Palm, Paxbp1, Pcdha12, Pcdhga10, Pcnp, Pcp4, Pdhb, Pdrg1, Pfkl, Pfn1, Pkm, Pla2g1b, Plekhb2, Plk3, Plp1, Pltp, Pnkd, Polr2l, Polr2m, Ppp2r1a, Ppp6r3, Mbp,
Prkcg, Prnp, Prss30, Psd, Psmb2, Psmd1, Pspn, Ptms, Pttg1, Pvalb, Qdpr, Rap1gap, Rbfox2, Rela, Retreg2, Rexo1, Rfng, Rhoc, Cck, Rnf145, Rnf167, Rogdi, Rpl14, Rpl41, Rps24,
Rps27, Rps6, Rtn1, Rtn3, Samd4b, Sar1a, Scn1b, Scoc, Sct, Sdhc, Sec11c, Wbp4, Sgta, Siah1a, Slc22a17, Slc25a25, Slc30a3, Slc35b1, Slc39a7, Slc61a1, Slc6a1, Slc7a5, Snap25, Sncb, Snhg11,
Snrpb, Snrpc, Socs5, Spcs2, Spock2, Sprr1b, Sprr2b, Sprr2e, Sprr2g, Sptbn2, Srp9, Srst, Sstr4, Stom, Stub1, Stxbp1, Surf4, Svil, Tef, Tff1, Thra, Thrap3, Timm23, Tkt, Tle5,
Tmem223, Tmem250, Tollip, Tradd, Trmt2a, Trnt1, Trpc4ap, Tspan7, Tspan9, Tspo, Tspyl4, Tssc4, Ttr, Tuba1b, Tuba8, Txnrd3, U2af2, Uba1, Ubap1, Ubb, Ube2l3, Uchl1, Uqcrc1, Usp10, Usp25,
Usp5, Vamp2, Vsnl1, Washc2, Wdr5, Yipf3, Ypel3, Ywhab, Ywhag, Zglp1, Zmiz2, Zwint

Set: Huntington's disease DOID-12858 mouse GSE3248 sample 723
Study: GSE3248
